CPC006 A375 24H-inhibitor bec hydrochloride-80.0
Homo sapiens, Enrichr library LINCS L1000 Chem Pert

Set type: genes differentially expressed after treatment with a drug or compound
Resource: https://clue.io/

Up-regulated or higher (46):
- AFF1 (ALF transcription elongation factor 1)
- AGER (advanced glycosylation end-product specific receptor)
- AP2B1 (adaptor related protein complex 2 subunit beta 1)
- APOE (apolipoprotein E)
- APOOL (apolipoprotein O like)
- ATP1B1 (ATPase Na+/K+ transporting subunit beta 1)
- ATP6V0C (ATPase H+ transporting V0 subunit c)
- ATXN2L (ataxin 2 like)
- BICD1 (BICD cargo adaptor 1)
- BTF3P11 (basic transcription factor 3 pseudogene 11)
- CALHM2 (calcium homeostasis modulator family member 2)
- CALY (calcyon neuron specific vesicular protein)
- CD3E (CD3 epsilon subunit of T-cell receptor complex)
- CEP76 (centrosomal protein 76)
- CFLAR (CASP8 and FADD like apoptosis regulator)
- CRTC3 (CREB regulated transcription coactivator 3)
- CRY2 (cryptochrome circadian regulator 2)
- CYP2E1 (cytochrome P450 family 2 subfamily E member 1)
- DCAF11 (DDB1 and CUL4 associated factor 11)
- FLJ42627 (uncharacterized LOC645644)
- GHR (growth hormone receptor)
- GJB3 (gap junction protein beta 3)
- GOLPH3 (golgi phosphoprotein 3)
- GPX1 (glutathione peroxidase 1)
- HS3ST3A1 (heparan sulfate-glucosamine 3-sulfotransferase 3A1)
- HUS1 (HUS1 checkpoint clamp component)
- ITCH (itchy E3 ubiquitin protein ligase)
- ITGB5 (integrin subunit beta 5)
- KAZN (kazrin, periplakin interacting protein)
- KCND3 (potassium voltage-gated channel subfamily D member 3)
- L1CAM (L1 cell adhesion molecule)
- LOC100170939
- MAP2K2 (mitogen-activated protein kinase kinase 2)
- MEIS3P1 (Meis homeobox 3 pseudogene 1)
- METTL4 (methyltransferase 4, N6-adenosine)
- MTMR7 (myotubularin related protein 7)
- NBR1 (NBR1 autophagy cargo receptor)
- NCR3 (natural cytotoxicity triggering receptor 3)
- NKAPD1 (NKAP domain containing 1)
- NOC2L (NOC2 like nucleolar associated transcriptional repressor)
- NR4A3 (nuclear receptor subfamily 4 group A member 3)
- RPAP1 (RNA polymerase II associated protein 1)
- TALDO1 (transaldolase 1)
- TANC2 (tetratricopeptide repeat, ankyrin repeat and coiled-coil containing 2)
- TIPARP (TCDD inducible poly(ADP-ribose) polymerase)
- ZWILCH (zwilch kinetochore protein)

Down-regulated or lower (19):
- HROB (homologous recombination factor with OB-fold)
- HSPH1 (heat shock protein family H (Hsp110) member 1)
- GTF2A1 (general transcription factor IIA subunit 1)
- SEC61A2 (SEC61 translocon subunit alpha 2)
- PRUNE1 (prune exopolyphosphatase 1)
- ATP5MJ (ATP synthase membrane subunit j)
- RPN1 (ribophorin I)
- BAZ2A (bromodomain adjacent to zinc finger domain 2A)
- SNTB2 (syntrophin beta 2)
- PGRMC1 (progesterone receptor membrane component 1)
- HTR5A (5-hydroxytryptamine receptor 5A)
- GCAT (glycine C-acetyltransferase)
- MELK (maternal embryonic leucine zipper kinase)
- CALML4 (calmodulin like 4)
- TP53BP2 (tumor protein p53 binding protein 2)
- COL10A1 (collagen type X alpha 1 chain)
- ITGB5 (integrin subunit beta 5)
- CDC42 (cell division cycle 42)
- CACNB1 (calcium voltage-gated channel auxiliary subunit beta 1)
